LY-294002-6186
Homo sapiens, Harmonizome dataset CMAP Signatures of Differentially Expressed Genes for Small Molecules

Set type: small molecule perturbation
Association: gene-small molecule associations by differential expression of gene following small molecule perturbation
Measurement: gene expression by microarray

Increased expression (99):
AAGAB ACACB ACTC1 ADAM3A ADCYAP1R1 AQP9 ATN1 AURKA BAIAP2 BAIAP3 BRS3 C11orf16 CACNG1 CAMK2N1 CASP4 CHGB CKM DAPK3 DICER1 DLG1 DNMT3L EED EPS8L3 FAXDC2 FBXO31
FGF16 FGFR1 FUT6 GAREM1 GIMAP4 GLRA3 GTF2A1 GTPBP1 H2AC15 H2BC8 H2BC9 H3C10 HAMP HOMER2 IL15RA JHY KCNH1 KCNJ2 KCNN1 KIR2DL3 LGR5 LILRA5 LTBP2 MAP2K6 MAP2K7
MAPK11 MLXIP MTHFR MUC13 NEDD4L NF2 NFATC4 NFKBIB NIPAL2 NNAT OLFML2B OR2B6 PARD6A PCLO PCSK1N PDE4DIP PEX11A PKP3 PLD2 PLD3 PPP2R1B PPP2R5A RAB13 RGS5 RPL13P5
RPL7 RPS6KA6 SARM1 SCN11A SEMA6B SERHL2 SERPINI1 SLC22A17 SLCO2A1 SMURF1 SNTB2 SOX10 STK17A TEF TEK TNFRSF25 TRANK1 TRIM10 TRIM23 TRIM36 ZBTB20 ZER1 ZNF132 ZXDB

Decreased expression (98):
ADORA3, ANKRD55, ANXA3, ARRB1, ASNS, BATF3, C5, CACNA2D3, CBS, CCDC86, CCDC88C, CCL2, CCNA1, CD69, CHAC1, CHRNA5, COLGALT2, CTH, CTSG, CUX2, DDIT4, DDN, DFFB, DHRS9, DIXDC1,
ECM1, EEF2KMT, ERAP2, FAM86B1, FCGR1A, FPGS, GNB1L, HP, IL1R2, JMJD4, KCNA3, KCNK5, KIF21B, KLF11, KLHL26, LGR4, LIN7A, MDN1, MINAR1, MON1B, MRM1, MRTO4, MYC, NBEAL2, NOL6,
NPIPB3, NT5DC3, OAS3, ORM1, PDK1, PDZD7, PFAS, PHC1, PID1, PIM2, POMZP3, PPARG, PPP1R3C, PSAT1, PUS7, QTRT1, RFTN1, RGS13, RGS16, RHBDF1, RNASE2, RNF122, S100P, SEMA3G, SERPINB2,
SIGLEC9, SLC25A23, SLC27A5, SLC29A2, SLC39A14, SLC3A2, SLC7A5, STC2, TERT, TGFBRAP1, TGM5, THBS4, TICAM1, TMEM158, TRIB3, UPK3A, URB2, VN1R1, WDR3, WNT10B, ZHX2, ZKSCAN3, ZNF354A
